# CPC006 SKLU1 6H-vorinostat-10.0

Organism: Homo sapiens
Source: Enrichr library LINCS L1000 Chem Pert
Set type: genes differentially expressed after treatment with a drug or compound
Resource: https://clue.io/

Up-regulated or higher (107):
RELB, STIMATE, TAF9B, CTNNA1, GUCY1B1, GOLGA1, CCDC92, APLNR, CENPN, ARTN, NPTN, SACM1L, AKAP9, ASMTL, DSG2, ARG2, ESYT1, CD163, CCL18, STK10, GJB5, GADD45A, COL1A1, DNAH3, CTTN,
JAG2, ACTG1, USP22, APIP, HERC6, FRZB, EIF3K, MIR9-1HG, GOLGB1, ESRRA, ATP5MG, SMC3, ALDH9A1, COL18A1, BRCA2, PSMA7, UCP3, PPIG, FPGS, GINS3, CD1B, CILP, RETREG2, CNNM3, F10,
CDO1, AP1S2, STX1A, AAK1, APOE, B9D2, ABCC3, CEP72, EHD4, ARFGEF1, BAX, ATP6V0A2, KLHL20, XRCC4, EBP, ARPP19, H2AX, EXOG, REX1BD, AVP, MELK, ITPR2, DUSP1, GRK6, PSMD9,
EIF4B, ADK, KIR3DL1, CD164, AP1S1, CCNA1, COPS8, ARFIP2, PLS1, PROS1, CD8B, HCG4B, ACADL, DNTTIP2, AKR1C2, SLC22A17, KIF5C, CCDC144A, TRIM2, FOSL2, TCP10L3, CARMIL1, KAT2B, TNFRSF9, MAP3K4,
KIF15, GYG2, KATNA1, ANXA11, BTD, MIF, FZD4

Down-regulated or lower (95):
ACTR5 ALDH3A2 ALMS1 AP1M2 APC2 APOB AQP9 ARID4B ASF1B ASGR1 AURKA BBS4 BCR BEND5 BEX4 BLMH C1orf56 CALY CASP3 CD28 CDHR1 CDK5RAP3 CGGBP1 CISD1 CLDN7
CREB3L1 CRYBB1 CTRL CYP2A7P1 CYP4A11 DAXX DDX3X DHX29 DNAAF2 DOK4 DRAM1 DUSP4 DUT ELAVL1 EPS8 ERAP2 EVX1 FGA FHL1 FHL3 FKBP1A GET1 GINS1 GNB1 GNG11
GNL3L GTF3C4 GUF1 H3C8 HDGFL3 HLA-DMA HLA-DRA HSPA13 HSPA1A HSPA9 HTT ITGB3 JMJD6 KCND3 KNG1 KPNB1 LYRM1 METTL4 MYCBP NOC2L NPBWR2 NPEPL1 NR2F6 OXA1L PCLAF
PMP22 PNLIPRP2 PRR5 PTPN1 RARB RB1 REEP4 RFX5 RMC1 RPAP1 RUVBL1 SH3BP5 SHB SNHG20 ST3GAL6 TUBB6 ZNF10 ZWILCH ZXDB ZXDC
